# Methotrexate-0.3 mg/kg in Corn Oil-Rat-Bone marrow-1d

Organism: Rattus norvegicus
Source: Enrichr library DrugMatrix
Set type: genes differentially expressed in rat or human cells and tissues after a compound
Resource: https://ntp.niehs.nih.gov/drugmatrix/

Up-regulated or higher (306):
Abtb2, Acp5, Acta1, Acta2, Adam10, Adam15, Adora3, Adra1b, Adra1d, Adra2b, Alad, Alox15, Alox5ap, Alpk3, Apoa1, Arhgap8, Arid2, Arrdc1, Asic3, Asns, Asxl1, Atg101, Atp1a3, Atp5f1d, Atp5pb,
Atp5po, Atp6v1c1, Baat, Bach1, Banf1, Baz1b, Bloc1s2, Brd2, Bsg, C1qa, C1qb, Canx, Capn15, Capn9, Ccng1, Ccr5, Cd320, Cd36, Cd63, Cdc25b, Cdc42, Chd3, Chrna1, Chst10, Cib1,
Cish, Clybl, Cmtm7, Cndp1, Col10a1, Col1a1, Col9a2, Coq7, Cotl1, Csde1, Ctbp1, Cxhxorf38, Cyb561a3, Cyp1a1, Cyp1b1, Cyp2c22, Dapk1, Dctpp1, Deaf1, Dennd4b, Dhrs1, Dohh, Dpf1, Dusp2, Efnb3,
Eif3g, Eif4e2, Emc6, Erp29, Exoc3l4, Exosc2, Faap24, Fam111a, Fam89b, Farsb, Fcna, Foxa3, Fth1, Gapvd1, Gata1, Gatad2b, Gdpd1, Ghdc, Gldc, Glod5, Gpc1, Gpx3, Grn, Gss, Gsta2,
Gstp1, Gypc, H1f0, Hal, Hapln1, Hbs1l, Hemgn, Hip1r, Hipk1, Hmga2, Hmox1, Hnrnpf, Hpn, Hrg, Ibsp, Id3, Idh3g, Il2rb, Inhbe, Inpp5f, Iqgap3, Isca1, Isca2, Jkamp, Kansl2,
Kat2b, Katnbl1, Kcna2, Kcnn4, Khk, Kifc1, Kmt2b, Kmt5c, Kti12, Lage3, Lamtor1, Lbr, Limd2, LOC682398, Lrba, Mag, Maml3, Map2k5, Marf1, Mcm4, Mcpt1, Mdc1, Med1, Mgat1, Mgat3,
Mgst1, Mmp2, Mob2, Mpp1, Mrpl17, Mrps11, Mrps5, Mybl2, Myl11, Nap1l4, Ncaph2, Ncln, Ndufb8, Nedd4, Nipsnap1, Nlgn2, Nptxr, Nrbp1, Nsun2, Nudt21, Odc1, Or7a38e, Orm1, Otud3, Pabir1,
Padi3, Papss1, Pbx2, Pcmtd2, Pcna, Pcsk7, Pcyt1a, Pecr, Pfkl, Pgap6, Phospho1, Pik3cd, Pilrb2l2, Pip5k1c, Pkd2, Pklr, Pld2, Pmvk, Pola2, Polr2c, Polr2i, Popdc2, Ppm1f, Ppp1ca, Ppp1cc,
Ppp4r3a, Prdx1, Prdx2, Prelid1, Prf1, Prkag1, Prph, Prpsap2, Psmb10, Psmb3, Psmb7, Psmc1, Psmd11, Psmd13, Psmd2, Psmd3, Psme1, Ptgds, Ptp4a3, Ptpn7, Pttg1ip, Rab11b, Rai14, Rapsn, Rdh5,
RGD1561181, Rgr, Rhoc, Rhog, Rnf114, Rpl10a, Rpl29, Rpl39, Rpl6, Rps10, Rps17, Rps3a, Rraga, Rrp7a, S100b, Sae1, Sars1, Scn4a, Scoc, Sdf2l1, Selenop, Septin1, Serpina3m, Serpini2, Sert1,
Setd1a, Shmt2, Slc14a1, Slc16a1, Slc25a3, Slc4a1, Slc6a18, Slc7a7, Slc7a9, Slk, Slpi, Smad5, Smco4, Smox, Sms, Snrpa, Sparc, Spp1, Srd5a3, Srsf5, Stat2, Stx1b, Sumo3, Syk, Tacr1,
Thpol1, Tk1, Tle5, Tmbim6, Tmem134, Tmem176a, Tmem222, Tmem256, Tnf, Tnfsf12, Tnni2, Tp53, Tpsb2, Tpt1, Trak2, Trir, Tubb5, Ube2l6, Ubqln4, Ucp2, Uqcrc2, Urah, Usp2, Vdac2, Vps29,
Vps51, Ypel3, Ywhag, Zfp414, Zmat2, Zranb3

Down-regulated or lower (294):
Abcb10 Acyp1 Adss2 Afg3l2 Akap17a Alas2 Ankrd10 Ankrd13c Anxa1 Ap1s2 Arhgap11a Arhgdib Arl6ip5 Arrb2 Atp2b1 Atp5f1a Atp5f1c Atp5mc1 Atp5mc3 Atp6ap2 Atp6v1a Bcap31 Bpgm Brox Bst1
Btf3 Bzw2 Ca2 Calm2 Calm3 Cavin2 Cbln2 Ccdc47 Ccl6 Ccni Ccz1 Cd37 Cd44 Cd53 Cd74 Cdc50a Cdca4 Cdkn2c Cdv3l1 Ceacam1 Cfap20 Cfl1 Chmp5 Churc1 Ckap5
Clk3 Clta Cnot10 Commd8 Copb2 Coxfa4l3 Cr1l Csrp1 Cxcl12 Cxxc5 Dalrd3 Dctn5 Ddx39a Ddx6 Dennd5a Derl1 Diaph1 Dnajc9 Dnmt1 Dot1l Dpp7 Dstn Dus1l Dusp7 Dync1i2
Eef1b2 Eif2s2 Eif5 Eif5b-ps1 Emb Eri1 F5 Fam117a Fam98a Fbxw5 Fcmr Fcnb Fem1b Fgl2 Fhl1 Flna Furin Gbe1 Gda Glcci1 Gmfg Gnb1 Grk2 Gusb H2ax
H2az2 Haus4 Hectd1 HIAT1 Hmbs Hmgb1 Hmgn1 Hnrnpk Hnrnpm Hopx Hp Hp1bp3 Hspa5 Hspa8 Hspe1 Ifngr1 Ifrd2 Igfbp5 Il16 Ilk Incenp Ip6k1 Irak1 Irf9 Jchain
Jmjd1c Kel Pnp Larp4b Lcn2 Lcp1 Lcp2 Ldha Ldhal1 Lgals3 Lig4 LOC120102456 LOC366772 LOC685548 Lsm14a Lsp1 Ltap1 Lyl1 Lyz2 Macroh2a1 Mat2b Memo1 Mier1 Mki67 Mmp14
Mmp9 Mrfap1 Msl1 Msl2 Mthfd2 Mxd4 Myh9 Ncapd2 Ndel1 Ndufa5 Nfe2 Nme2 Nomo1 Nop53 Notch2 Npy Nup107 Os9 Osbpl9 Ostf1 Pacc1 Pcbp1 Pdia3 Pdlim1 Pgam1
Pgk1 Pip4k2a Plac8 Plbd1 Ppa1 Prdx4 Prg2 Prr13 Ptcd3 Ptpn11 Ptpn18 Ptpn6 Rab6a Rac1 Rack1 Ran Ranbp9 Rasa3 Rbbp7 Rbm10 Rbm39 Rbm8a RBMXRT Rere Rmi1
Rnaset2 Rnf130 Rnps1 Rpl10 Rpl23 Rpl32 Rpl35a Rps11 Rps15 Rps19 Rps20 Rps6 Rps8 Rpsa Rrm1 S100a4 S100a9 Sdcbp Sdf4 Sdhd Sec11a Selenof Selenoh Serbp1 Serf2
Sertad2 Sh3bgrl3 Shisa5 Skap2 Slc30a9 Smap2 Snrnp27 Snrpb Snrpel1 Snw1 Snx5 Sod2 Son Spcs3 Spop Sptbn1 Srgn Ssr2 Stk10 Stmn1 Stt3b Sub1 Swi5 Sypl1 Syvn1
Tacc3 Tagln2 Tardbp Tfrc Tgoln2 Tln1 Tmcc2 Tmed7 Tmed9 Tmem14c Tmpo Tnfsf13 Top1 Topbp1 Tprg1l Tram1 Trappc13 Tspan3 Tuba1b Txn1 Tyrobp Uba2 Ube2b Ube2j2 Uhrf2
Uqcrh Urod Use1 Usp14 Usp32 Usp33 Vdac3 Vim Vwf Wdr1 Wdr13 Wipf1 Xpo7 Ybx3 Ypel4 Ywhah Zc3h15-ps3 Zfand6 Zfp36l2
